Organism: Homo sapiens
Source: Enrichr library Diabetes Perturbations GEO 2022
Set type: genes differentially expressed in disease samples or models against controls
Resource: https://appyters.maayanlab.cloud/#/Gene_Expression_T2D_Signatures

Up-regulated or higher (186):
ACTC1, AEBP1, AGT, AKAP6, ALDH1A2, AMOTL1, ANGPTL1, ARMCX4, ARRB1, ASB5, ATP13A5, ATP1B2, ATP2A2, AUTS2, BACE1, BEX1, CACNG1, CADM1, CAPN6, CASP12, CASR, CCL25, CD27, CD55, CDH4,
CDK19, CHAC1, CHD7, CIMAP1D, CMBL, CNKSR1, CPEB1, CPEB2, CTNNA3, CTXN3, DDI2, DHDH, DNAJC13, DNPH1, DUSP18, EDA2R, EFCAB14, ENOX2, EXOC7, FBXL4, FGD4, FSD1L, FZD9, GADL1, GAMT,
GCK, GDAP1, GPRC5C, GRB10, HECTD2, HSD17B7, HSPA1L, HTRA1, HTRA4, IGF1, IGFBP5, INPP4A, JPH2, KANSL1L, KBTBD12, KCNAB1, KIF3C, KLHL23, LGALS1, LGI1, LONRF1, LRP2BP, LRRC74B, MAP4, MAPT,
MAST4, ME1, METTL21C, MLLT11, MMD, MORF4L2, MRLN, MSS51, MSTN, MUSK, MYF6, MYH7, MYL2, MYL3, MYLK2, MYO9A, MYOC, MYOZ2, MYOZ3, NEK6, NETO2, NFATC2, NOS1, NPNT, OCIAD2,
ODC1, OSTN, OTUD1, PANX1, PARM1, PCP4L1, PDE4B, PDE4D, PDLIM3, PDS5B, PDXP, PEG3, PHC1, PHKB, PHTF2, PIP4K2B, PLA2G7, PLD5, PLEKHB1, PLEKHO1, PLP2, PNCK, POLK, POPDC3, PPARGC1A,
PPAT, PRKAG2, PRKAG3, PRSS55, RAB40B, RFX7, RHOBTB3, RRAGD, SACK1D, SAP30, SATB1, SCIN, SEMA3A, SEMA3C, SEMA4D, SLC25A25, SLC25A30, SLC2A3, SLC38A4, SLC6A9, SLC8A1, SMOX, SMTNL2, SNTB1, SOCS6,
SORBS2, SORT1, SREBF1, SRPK3, STAT5B, STIM2, STK26, STYX, SYNE1, SYNM, SYTL2, TADA2A, TCEAL1, TCEAL5, TDRKH, TENM3, TFCP2L1, THPO, TMEM100, TNNC1, TNNT1, TPBGL, TPD52, TPM3, TRDN,
TRIM63, TRMT112, TSPAN8, TSPYL2, TTLL7, VGLL3, VPS72, WNK3, XRCC5, XTBD1, ZC3H12C

Set: GSE40439 wt-vs-PGC1Tg Mm Chip Muscle
Study: GSE40439
